# Gemifloxacin

Organism: Homo sapiens
Source: Enrichr library LINCS L1000 Chem Pert Consensus Sigs
Set type: genes differentially expressed after treatment with a drug or compound
Resource: https://maayanlab.cloud/sigcom-lincs/#/Download

Up-regulated or higher (247):
SOCS6 DPYD KRT7 RAB27A CXCL8 NOL3 UQCR11 RUFY3 COG7 TGM2 UBL3 GNG11 CLDN3 MYBL1 TENT5A CTSG KIF5C PRPF4 CTNND1 IGFBP4 KRT15 PCSK1N TPM4 DHRS2 PTN
SLC5A6 PRR7 DNMT3B BSPRY EFNA5 HLX PHLDA2 NFIC CHI3L1 NBPF10 RTN1 COCH SMC1A DDAH1 FANCL REEP1 EPN2 PPP1R14B SFTPC PRUNE2 CENPF ARHGAP22 CLDN4 A2M NUDT15
SORL1 SCNN1B NRCAM RNF130 HACD3 PSIP1 LMNB1 SEMA4C SLIT2 PRKCA SPP1 CENPU BAX DIPK1A SVIL FZD2 TOX3 NID1 MYLIP NVL TYRP1 RTN2 ACTN4 SLCO1B3 LAPTM4B
SNX7 ALDH3A2 MEIS2 PLAC8 CYP4B1 MTRR IRX5 CDHR1 CKAP4 ANXA6 CYP2A6 BEX3 KIF20A ABCC10 EPX CHGB SCG2 PMM2 CCNA2 RPIA ALDH3A1 DPYSL3 BASP1 TMEM158 MARCKS
TNIK LY75 MEX3D APOBEC3B QSOX1 PRG2 STUB1 SORBS2 SRGN GNAS PMEL AKAP12 COBL MUC4 PLK2 CDC20 GABRE SRPX RFC3 PSRC1 CALML5 CDH3 LDOC1 ITGB2 SNRPD2
SOX10 HACD1 DLK1 MLLT3 CRABP1 EXT1 SKP2 ANP32A NRP1 CST7 LRIG1 MS4A3 TBC1D9B PMP22 SLPI CCN5 KCTD12 LIMCH1 LGALS3BP PBX3 DPAGT1 AZGP1 OSMR NKX2-1 USP13
ACOX2 MAN1C1 TNFSF4 ATP8A1 TGFBR2 ALCAM MPPED2 SSBP2 PRMT1 GAL DCLK1 RBL2 NT5E MCM3 FOSL1 HIRA ELF5 GPM6B RET AFP CXCL1 STEAP3 NAV2 TOP2A AR
SLC25A14 CD44 IKBKE NCAM1 CXCL2 ITGAE IL7R SIDT1 MPO NRXN3 AKT3 PLIN3 RGS1 PIK3R1 TAGLN2 NELL2 PEA15 LMNB2 PDE8B TARP AHR FABP7 TMEM255A CCNB1IP1 NR1H2
CASD1 PLOD2 PDAP1 CXCL12 RASSF4 FZD1 PTGER4 DEFA4 PON3 DCT LTF PFDN4 BCL6 APMAP MLPH GTPBP8 PEG10 PRPF19 NETO2 IGF2BP3 PADI2 ALOX5AP HYOU1 LSM7 WWTR1
TNC ABCC5 KCNMB1 ADGRL2 MED13L NCAPD3 DOCK10 IGSF1 NUCKS1 RAD23B SULT2B1 SINHCAF CEACAM6 IGLL1 UBE2G2 MPDZ S100A8 CKB KCNS3 TARBP1 SOX11 MB

Down-regulated or lower (248):
IGFBP6, MT1E, PABPC4, PLPP1, DDIT4, BHLHE40, ITGA6, CTSK, APOL2, GABARAPL1, CEPT1, CHST15, XBP1, COL5A2, BTG1, ALOX5, FKBP1B, SQSTM1, MX1, GJA1, THBS2, MYBPC1, SST, PAPSS1, LAMC2,
ISG20, IRF9, CLDN10, PCK1, WIPI1, SCD, TIPARP, TRIM22, WBP1L, HOXC6, DEFB1, ECM2, MT1F, GLUL, GAS7, BBOX1, CPT1A, S100A2, EMX2, KRT6A, CHPF, PLAAT3, SNAP23, APOL1, CSF2RB,
CD40, FMOD, DSP, GSTP1, KRT17, VNN1, PRKCQ, ANXA5, SPAG9, MECOM, HSPA1A, PAN2, IFIH1, MMP10, NUSAP1, TPD52L1, SPOCK1, MT1HL1, ACAA2, ALDOB, PDZK1, SERPINA1, UFM1, NFATC1, NDN,
PROM1, COMP, CTSV, AQP1, JAM2, DNAJB2, SIK1, TSPAN1, THY1, ACSM3, ADIRF, HEPH, ACOT7, PCSK5, AQP9, MYLK, CST1, IL1B, SLC16A1, HSD11B1, TMEM176A, COX7A1, FOXO4, ALDH1A1, SAT1,
IFI6, ATP6V1C1, MMP11, MED13, SLCO4A1, TSPAN13, CAB39, PIK3C2B, KLF10, SLC30A1, PMEPA1, ACAT2, NAT1, DOK5, IRF7, RAB40B, SELENOP, SERPINB5, PBLD, PIP5K1B, TLR4, OASL, TMEM176B, GOLT1B, ARPP19,
LIMS1, ITGB4, SULT1C2, SOX9, GCH1, KRT5, AOC1, CCND2, AEBP1, IFI44L, HSPA2, PLA1A, BEX1, WBP2, CARMIL1, TSPAN8, DDIT3, ASPN, CRIP1, ST6GAL1, ZNF423, PIK3R3, OAS2, CASP2, LAP3,
ECI2, MT1G, MATN2, MYRF, SH3BP4, TSPAN3, MAP1LC3B, DIO2, KDM5D, ASXL2, SPARCL1, MAFB, TMBIM1, AKR1C3, SLC20A1, IFIT3, CXCL11, PFKFB3, TCN1, RSAD2, TPM2, TMEM135, MT1H, LMO2, CDKN1A,
MT1X, PARP12, MT1M, REG1A, F13A1, CA2, CXCL14, IFIT1, E2F2, BTG2, SERPINB2, CNOT4, IFI27, FBLN2, ANO1, LAMA3, TNFAIP6, NUP85, FGFR3, HERC5, EIF1AY, CRYAB, COL2A1, REG3A, SERPINA3,
CHAC1, PPP1R16B, RGS2, RIDA, HDLBP, COBLL1, OAS1, LGALS4, LRRC32, KHDRBS3, APOL3, GULP1, GUCY1A1, SLC1A1, NPC2, TMEM100, LAMP5, RNF141, INHBA, TMT1A, IFI44, SGK1, PDCD4, LMBRD1, DAXX,
CRISPLD2, HOXC10, LRRC15, CLTB, PDE2A, ISG15, CYP26B1, PLPBP, CDO1, PSAT1, SLC3A1, FAM117A, MXRA5, PIP4K2C, KRT14, RRAGC, IFITM1, G0S2, GOLPH3L, DNAJB9, SIRT3, SEC14L1, PTH2R
